CRCGN015_MCF10A_48H:H19
Homo sapiens, Harmonizome dataset Carcinogenome Chemical Perturbation Carcinogenicity Signatures

estradiol 104.34 um perturbation at 48 h in MCF10A (Carcinogenome)

Set type: small molecule perturbation
Association: gene-small molecule perturbation associations by differential expression of gene following small molecule perturbation
Measurement: gene expression by L1000 assay

Increased expression (69):
WIF1, CCND3, ZNF586, DRAP1, DUSP6, GRN, SQSTM1, MAP3K4, PRAF2, MUC1, DNAJB2, MALT1, EPN2, CDPF1, BASP1, MICAL1, IER3, SKIC2, FOSB, GFPT1, RABGEF1, HSPA1A, GDI1, NUDT9, SCARA3,
FHL2, KLHL21, JUN, SERPINE1, DIXDC1, DDX42, KIFBP, SEC61G, MAGED1, KEAP1, PLA2G15, ATXN2, VOPP1, TSPOAP1, SLC30A1, VAT1, MLPH, MFHAS1, KCTD5, RPN1, PDLIM4, NRIP1, SCCPDH, RPAP3, EHD1,
CHD8, ZNRF2, STYXL1, TAC4, SUSD6, SOX4, PYGL, BATF, EGR1, RBKS, BAMBI, LRP10, EAPP, RELB, YY1AP1, FAM114A1, GOLGA3, TMEM87A, NAGK

Decreased expression (119):
MSMO1, CDK4, PPP2R3C, MELK, DHRS7, NCK1, SLC25A10, PRR15L, SLC29A2, ZDHHC6, ANAPC1, CNBP, WDR12, ABHD10, FBXO17, ARMC7, S100A8, VIM, TWNK, AURKB, GPHN, TSPAN4, PYDC1, EMCN, KIF15,
TUBA1C, NPHS2, AHCY, ASF1B, MRPS22, LDHD, PLS1, POLR3F, NIF3L1, CHRNA5, HMGB2, DYNLT3, UMOD, FXYD1, OSGEPL1, HOXB9, HMG20B, HEATR1, TUBA1B, EML4, CDK1, HSD11B2, HADH, CALM2, UTRN,
CCNA2, NUP205, MTREX, ADPRM, SMNDC1, CREG1, CDC25B, FOXRED2, PTCD3, GATB, CLCNKA, SLC2A4RG, PRELID3B, MIS18A, PUM3, RUVBL1, PCCB, FBL, ELOVL6, ADGRE3, PLEKHA1, AHSA1, RDH11, MAD2L1, BIRC5,
TSC22D3, CD96, TRMT11, MEOX2, SHQ1, KIF18B, ITGAE, CCNB2, FHL5, DDN, P2RX5, PSRC1, NR2C2, SFRP5, LSM3, RIPPLY2-CYB5R4, ABT1, OGFOD1, UBE2C, CD34, TCTA, EBF2, TMSB10, KCNJ1, PTMA,
GGH, NR2F1, CPAMD8, SYTL2, UXT, PDK4, ITM2A, NUP107, MAB21L1, PIP5K1A, GPR88, ZFHX4, NDC1, FOXM1, GINS1, SNRPE, LOC128966622, IFIT5, BCS1L
